Organism: Homo sapiens
Source: Harmonizome dataset Tahoe Therapeutics Tahoe 100M Perturbation Atlas
Set type: drug perturbation
Association: gene-drug perturbation associations by differential expression of gene following drug perturbation
Measurement: gene expression by RNA-seq

Increased expression (100):
HSP90AA1, HSPH1, HSP90AB1, HSPA1B, HSPA8, UBC, TMF1, PPP3CA, SEC61A1, ZFP36L1, FAM219A, PPP1R15A, SLC2A3, HSPD1, MYH9, ARRDC3, MSN, DNAJB1, RBM12, VMP1, SRRM1, NPM1, UBQLN1, TAPBP, ABHD3,
BHLHE40, ZC3HAV1, CNBP, TMA7, UBXN4, ECPAS, KTN1, GOLGB1, TMED9, CTNNBL1, H1-4, BRD2, BAG3, EIF4A2, EIF2AK1, SPTY2D1, DNAJC3, CAMSAP1, BNIP3L, HSPA4, RND3, ZFAND5, GNGT1, GOLGA2, ZNF841,
BOD1L1, SLFN11, BCAP31, CHORDC1, TSR1, UBR2, NARS1, HERPUD1, VCP, P4HA1, SQSTM1, DYNC1H1, ELOVL5, PSMD11, APLP2, PSMD2, SART1, HNRNPDL, DNAJC2, KMT2C, COPB1, LSG1, ZBTB11, HIBCH, LEMD3,
VPS35, CALCOCO2, SUCO, ZEB1, SMC1A, TNFAIP3, DNTTIP2, NCKAP1, OPTN, KIF21A, CACYBP, USP14, EPRS1, TCP1, SPICE1, DNAJC7, PSME4, GCNT2, SERPINH1, SMARCA5, ATP2C1, RAD23B, SQLE, RANBP2, DLGAP3

Decreased expression (100):
- HLA-B (major histocompatibility complex, class I, B)
- NALF1 (NALCN channel auxiliary factor 1)
- EXT1 (exostosin glycosyltransferase 1)
- TRIO (trio Rho guanine nucleotide exchange factor)
- FN1 (fibronectin 1)
- GAPDH (glyceraldehyde-3-phosphate dehydrogenase)
- FNDC3B (fibronectin type III domain containing 3B)
- FTH1 (ferritin heavy chain 1)
- CD44 (CD44 molecule (IN blood group))
- DLG1 (discs large MAGUK scaffold protein 1)
- FTL (ferritin light chain)
- PHLDB2 (pleckstrin homology like domain family B member 2)
- DEK (DEK proto-oncogene)
- F3 (coagulation factor III, tissue factor)
- ANXA2 (annexin A2)
- KLF7 (KLF transcription factor 7)
- DCBLD2 (discoidin, CUB and LCCL domain containing 2)
- UGCG (UDP-glucose ceramide glucosyltransferase)
- ERBIN (erbb2 interacting protein)
- OSMR (oncostatin M receptor)
- NDRG1 (N-myc downstream regulated 1)
- DIAPH3 (diaphanous related formin 3)
- SERPINE1 (serpin family E member 1)
- PKM (pyruvate kinase M1/2)
- TXNRD1 (thioredoxin reductase 1)
- RBMS3 (RNA binding motif single stranded interacting protein 3)
- LDHA (lactate dehydrogenase A)
- HLA-A (major histocompatibility complex, class I, A)
- ATP13A3 (ATPase 13A3)
- ACTG1 (actin gamma 1)
- TPM1 (tropomyosin 1)
- YWHAZ (tyrosine 3-monooxygenase/tryptophan 5-monooxygenase activation protein zeta)
- TSC22D2 (TSC22 domain family member 2)
- LOC112694756 (uncharaterized LOC112694756)
- PTK2 (protein tyrosine kinase 2)
- ELL2 (elongation factor for RNA polymerase II 2)
- POTEF (POTE ankyrin domain family member F)
- ENO1 (enolase 1)
- CCBE1 (collagen and calcium binding EGF domains 1)
- TMSB10 (thymosin beta 10)
- NAMPT (nicotinamide phosphoribosyltransferase)
- SEMA5A (semaphorin 5A)
- ZNF432 (zinc finger protein 432)
- ABL2 (ABL proto-oncogene 2, non-receptor tyrosine kinase)
- ASAP1 (ArfGAP with SH3 domain, ankyrin repeat and PH domain 1)
- ITGB1 (integrin subunit beta 1)
- AKT3 (AKT serine/threonine kinase 3)
- SMC4 (structural maintenance of chromosomes 4)
- SMYD3 (SET and MYND domain containing 3)
- PALM2AKAP2 (PALM2 and AKAP2 fusion)
- MARCKS (myristoylated alanine rich protein kinase C substrate)
- SMURF2 (SMAD specific E3 ubiquitin protein ligase 2)
- VEGFC (vascular endothelial growth factor C)
- TUBB (tubulin beta class I)
- ASPH (aspartate beta-hydroxylase)
- PLOD2 (procollagen-lysine,2-oxoglutarate 5-dioxygenase 2)
- HSP90B1 (heat shock protein 90 beta family member 1)
- MT2A (metallothionein 2A)
- ITGA3 (integrin subunit alpha 3)
- GLIS3 (GLIS family zinc finger 3)
- HMGB1 (high mobility group box 1)
- PABPC1 (poly(A) binding protein cytoplasmic 1)
- ZBTB20 (zinc finger and BTB domain containing 20)
- MBNL1 (muscleblind like splicing regulator 1)
- PDIA3 (protein disulfide isomerase family A member 3)
- CTSD (cathepsin D)
- DPYD (dihydropyrimidine dehydrogenase)
- FLNB (filamin B)
- SRGAP1 (SLIT-ROBO Rho GTPase activating protein 1)
- GNB1 (G protein subunit beta 1)
- ABCA1 (ATP binding cassette subfamily A member 1)
- IMMP2L (inner mitochondrial membrane peptidase subunit 2)
- VIM (vimentin)
- SIPA1L3 (signal induced proliferation associated 1 like 3)
- TEAD1 (TEA domain transcription factor 1)
- POSTN (periostin)
- VGLL3 (vestigial like family member 3)
- HEG1 (heart development protein with EGF like domains 1)
- PTBP3 (polypyrimidine tract binding protein 3)
- CCND1 (cyclin D1)
- SMAD3 (SMAD family member 3)
- PLCB4 (phospholipase C beta 4)
- TBL1XR1 (TBL1X/Y related 1)
- LPP (LIM domain containing preferred translocation partner in lipoma)
- KRT7 (keratin 7)
- NSD2 (nuclear receptor binding SET domain protein 2)
- IL6ST (interleukin 6 cytokine family signal transducer)
- PTPN14 (protein tyrosine phosphatase non-receptor type 14)
- NEK7 (NIMA related kinase 7)
- HSPA5 (heat shock protein family A (Hsp70) member 5)
- DDAH1 (dimethylarginine dimethylaminohydrolase 1)
- GNAS (GNAS complex locus)
- TFPI (tissue factor pathway inhibitor)
- ABI3BP (ABI family member 3 binding protein)
- FOXP1 (forkhead box P1)
- BASP1 (brain abundant membrane attached signal protein 1)
- PRELID2 (PRELI domain containing 2)
- RBM39 (RNA binding motif protein 39)
- PRRC2A (proline rich coiled-coil 2A)
- RPLP1 (ribosomal protein lateral stalk subunit P1)

Gene set: Ixazomib citrate_J82
Ixazomib citrate perturbation in J82 cell line (Tahoe Therapeutics)
